CPC001 VCAP 6H-ro 04-5595-10.0
Homo sapiens, Enrichr library LINCS L1000 Chem Pert

Set type: genes differentially expressed after treatment with a drug or compound
Resource: https://clue.io/

Up-regulated or higher (7):
CTTN, ESR1, GNAS, NOX1, NPHP4, TANC2, TBC1D1

Down-regulated or lower (17):
- ALDH6A1 (aldehyde dehydrogenase 6 family member A1)
- BLK (BLK proto-oncogene, Src family tyrosine kinase)
- CD7 (CD7 molecule)
- COL8A1 (collagen type VIII alpha 1 chain)
- DHRS2 (dehydrogenase/reductase 2)
- DNAH17 (dynein axonemal heavy chain 17)
- DPYD (dihydropyrimidine dehydrogenase)
- DSCR4 (Down syndrome critical region 4)
- FH (fumarate hydratase)
- HHEX (hematopoietically expressed homeobox)
- HLA-DMA (major histocompatibility complex, class II, DM alpha)
- IGFBP1 (insulin like growth factor binding protein 1)
- JMJD6 (jumonji domain containing 6, arginine demethylase and lysine hydroxylase)
- PIN1 (peptidylprolyl cis/trans isomerase, NIMA-interacting 1)
- PSMC6 (proteasome 26S subunit, ATPase 6)
- RAB31 (RAB31, member RAS oncogene family)
- UFM1 (ubiquitin fold modifier 1)
